Organism: Mus musculus
Source: Enrichr library RNAseq Automatic GEO Signatures Mouse
Set type: genes differentially expressed between conditions of a GEO RNA-seq study

Up-regulated or higher (250):
Rundc3b, Htra1, Pdgfa, Vim, Shoc2, Dynlt1a, Pim3, G430049J08Rik, Plscr1, Adh7, Myl9, Gm6311, Xlr3c, Ndufs4, Uba1y, Creb3, Kpna2, Npffr1, Pebp1, Esd, Pkd1l2, Zscan4a, Hrh1, Clpb, Timm17b,
Nanog, 8030474K03Rik, Tmsb4x, Ndufa11, Rhox13, Pramel6, Gm27029, Dynlt1f, Bcam, Rps7, Igfbp2, Ypel5, Klk10, Zfyve21, Anxa6, Magec2, Atxn7l3b, Cwc22rt5, Rpsa, Svbp, Pafah2, Spint1, Ciao2b, Mcfd2, Rpl38,
Nhej1, Trappc3, Gpat3, Dpysl3, GM15662, Pars2, Ubc, Aldoa, Asl, Fh1, H4c11, Fthl17c, Mlana, AC133095.1, Ndufaf3, Cd84, Mgst3, Mvb12a, Cwc22rt6, Rpl10l, Sack1d, Eps8, Rnf14, Wbp1, Gprin2,
Sec23a, Ift70a2, Lgals1, Ndufa2, Dppa5a, Ndufb6, Eif1ad8, Rhox5, Gm12070, Ccdc107, Atp6v1a, Tmem115, Rps2, Pramel7, Lancl1, Pfdn5, Cct6b, Gm15091, Trip10, Ethe1, Mtmr1, Alyreffm2, Tmem121, Acaa2, Tuba1c,
Edn1, Rpl18, Tgif2, Gm11839, Pramel12, Taldo1, Tubb2a, Klk8, Hus1b, Ckb, Txndc5, Ass1, Cst3, 2810025M15Rik, Plin5, Gm10146, Rps5, Cwc22rt1, Myl6, Anxa7, Gm13456, Slc8a1, RP23-108H19.3, Rpl15-ps6, Stmn4,
D630003M21Rik, Usp17lb, Arpc1b, Gjb3, Lactb, Cwc22rt2, Gm7104, Sohlh2, Plaur, H4c9, Gm6139, Arhgdib, Sord, Mgmt, Ggta1, Ddah1, AW822252, Lars2, Trip6, Gm9794, Ooep, Gm5837, Zcchc12, Cntnap2, Rpl39l,
Tubb2b, Perp, Mylip, Hsd17b10, Cmtm7, Nab2, STRA13, Tmbim6, AC140325.4, Gss, Gm6189, Rab11a, Prmt7, Tsc22d1, Pros1, Tcl1, Tkt, Reep4, Msc, Nlrp4f, H2ac19, Idh2, Tpm2, Adgrg6, Gm37240,
Tomm40l, GM21293, Gm9843, Cwc22rt4, Mpp1, Tmsb15b1, Pcmt1, Ccdc85c, Rab40c, Leprot, Prrc1, Dpm3, Eif1ad13, Ada, Cnn2, Cwc22rt7, Tspan9, Gm15455, Rpl19-ps11, Gm9165, Gm16332, Klhl13, Yif1a, Cfap263, Alyreffm16,
Gabra1, S100a10, Tmem132d, Vta1, Ckmt1, Slc5a1, Cotl1, Cela1, Rps3, Rabac1, BB287469, Clca1, Rps12-ps26, Galk1, Macc1, Gm11841, Plau, Rps28, Uba52rt, Septin6, Gm10175, 2510039O18Rik, Gm12790, Tet3, Sh3bp4,
Vasp, Cox8a, Acsm4, Tm2d2, Gcat, Tmsb10, Tcstv6a, Wdr1, Txn1, Tnfrsf12a, Gstm7, Sparc, Hbegf, Zfy1, H2ac4, Rab1b, Prep, Pip4p2, Msrb1, H2ac7, Rps21, Ostf1, H4c18, Katnb1, Cox7c

Down-regulated or lower (250):
2310057M21Rik, 4930512M02Rik, 4933427I04Rik, 6430550D23Rik, 9930111J21Rik2, Abca1, AC152063.15, Acin1, Akap9, Angptl8, Ankrd16, Ano4, Anp32b, Anp32e, Arglu1, Arhgap11a, Armcx4, Asxl2, Atrx, BC005561, Bcl11a, Bicd1, Bptf, Brd3, C920009B18Rik,
Ccdc47, Ccdc7b, Ccnd2, Ccnl1, Ccp110, Cdk12, Cenatac, Cep250, Cgas, Chd7, Chrm1, Chrnb2, Clk1, Cnpy1, Cntf, Crebzf, Crtc2, Cspp1, Cyp2j13, Cyp4x1, D130007C19Rik, D7Ertd443e, D930048N14Rik, Dnah7b, Doc2g,
Dock2, Dync2h1, Dynlt2a2, E030030I06Rik, Eif3a, Elavl3, Elk4, Erln, Ero1a, Esrrg, Evpl, Ewsr1, Fam50a, Fap, Fasn, Fbl, Fmr1, Fnbp4, Fus, Gdap1, Gigyf1, Glyat, Gm10052, Gm10250, Gm10443,
Gm10490, Gm10557, Gm10780, GM11032, Gm13092, Gm13237, Gm14391, Gm14681, Gm14849, Gm15542, Gm15791, Gm17132, GM17404, GM17555, Gm20379, Gm20605, Gm20708, Gm21092, Gm21778, Gm2541, Gm28036, Gm2810, Gm28530, Gm29216, Gm29397,
Gm3488, Gm37102, Gm37515, Gm43498, Gm43720, Gm44245, Gm44578, Gm4459, Gm4482, Gm5124, Gm5697, Gm5784, Gm6480, Gm6483, Gm6611, Gm6710, Gm7889, Gm8203, Gm8276, Gm9443, Gnat1, H2bc26, H3c14, Has3, Hmgn5,
Hnrnpa1, Hnrnpa2b1, Hnrnph1, Hnrnph3, Hnrnpm, Hnrnpul2, Hspd1-ps3, Htatsf1, Il17rb, Il5ra, Kcnc3, Khdc4, Kmo, Kmt2b, Ktn1, Larp1, Las1l, Lrrc74b, Lrrc75a, Luc7l2, Luc7l3, Mafg, Masp2, Mdn1, Mettl25b,
Mga, Mnt, Mrc2, mt-Atp6, mt-Atp8, mt-Cytb, mt-Nd1, mt-Nd2, mt-Nd4, mt-Nd4l, mt-Nd5, mt-Nd6, Myrf, Ndufab1, Nexn, Nktr, Nlgn3, Nsrp1, Ntrk3, Nucleolin, Nxf3, Ocstamp, Or2y7, Pabpn1, Pcsk4,
Pelp1, Phykpl, Pidd1, Pnisr, Pnn, Pnoc, Pou2f2, Prpf3, Prpf38b, Prpf39, Prr12, Prrc2c, Ptges3-ps, Pwwp2a, Rbbp6, Rbm25, Rgs11, Rnaset2b, RP23-281F13.1, Rpl36a-ps2, Rpl9-ps6, Rprd2, Rsbn1, Rsrp1, Rtf1,
Safb, Safb2, Setd1a, Sfpq, Shank1, Ski, Smco1, Smndc1, Snhg11, Snrnp70, Spaar, Spata31d1d, Srr, Srrm1, Srrm2, St6galnac2, Stk38, Stx4a, Sugp2, Sult1a1, Surf2, Tac4, Taf15, Tafa2, Tardbp,
Tbc1d24, Tbxas1, Tcf7l1, Terf1, Tia1, Tlk1, Tmem150b, Tmprss11b, Tmprss11g, Tnrc6a, Trim39, Tsga10ip, Ttc14, Ubap2, Ubn2, Vamp2, Wdr62, Zbtb37, Zfp11, Zfp326, Zfp580, Zfp609, Zfp652, Zfp966, Zmat1

Gene set: Non-Catalytic Tet3 Open Enhances GSE94688 2
Study: GSE94688
